Raptor Determines Β-Cell Independent GSE130792 2
Mus musculus, Enrichr library RNAseq Automatic GEO Signatures Mouse

Study: GSE130792
Set type: genes differentially expressed between conditions of a GEO RNA-seq study

Up-regulated or higher (250):
Dlk1, Gfra1, Esf1, Cav2, Lmf1, Erlec1, Saxo6, Ctxnd1, Tpt1, Wdr18, Dad1, Ppy, Nudcd1, Syt5, Sv2c, Spcs2, Kyat1, Zcchc12, Cd24a, Rpl36al, Diras2, Nans, Tm2d3, Glt8d1, Tmem41a,
Ache, Gap43, Cst3, Necab2, Fam3c, AW551984, Apoa1, Anxa4, Tox2, Folr1, Rrm2, Ergic1, Cltrn, Oat, Prkcsh, Chchd10, Mogs, Smyd5, Tmem258, H2-T23, Bex4, Lamtor2, Tfpi, Rplp0, Adprh,
Basp1, Rgs9, Ctnnal1, Ttyh1, Dapl1, Cd63, Ttr, Rorc, Dnajc3, Ldlrad3, Tmem212, Alcam, Uba5, Eef1a1, Muc1, Dpagt1, Id2, Anxa10, Ros1, C3, Trf, Endog, Gm7336, Macroh2a2, Tuba4a,
Pcp4, Pcdhgb7, Pld3, Tmem59l, H2-D1, Ace2, Rpl32, Apoe, Fkbp11, Lgals3bp, Plin3, Rps5, Gm9195, Tspo, Rps23-ps1, Rerg, Mydgf, Dxo, Sgce, Ergic2, Pyy, Nme6, Lsm3, Ramp2, Sec11a,
Stmn3, Tmem37, Rexo2, Dhdds, Rhoc, Pnoc, Ctxn3, Cltb, Tmed10, Rasl10b, Fen1, Aass, Rpl23a, Tuba1b, Cd9, Gm13461, Cadm1, Ntan1, Rpl18a, Hsd3b7, Tmem176a, Nherf2, Dynll1, Fmc1, Acot7,
Schip1, Tagln2, Cops6, Ybx3, Ndufc2, Eef1g, P4htm, Ctsh, Zfp467, Cks1b, Ccdc107, Olfm1, Cyb5a, Anxa2, Cfap144, Txn1, Tmed5, Dpm3, Cldn6, Pgap4, Bex1, Kdelr2, Krtcap2, Srprb, Rps19,
Drg1, Vav3, Slc39a11, Idh1, Sntg2, Mapk4, Gm379, Tmed6, Tspan12, Stt3a, Pamr1, Gstp1, Spsb1, Npm1, Ambp, Fam110c, Tmem130, Rcn3, Igsf5, Spock1, Atp1b1, Nucb2, Smoc1, Aldoa, Rab8a,
Sox9, Ovol2, Isg20, Serpine2, Ffar2, Spock3, Ppib, Gpr108, Camk1, Cry1, Pdia5, Aimp2, Grm4, Pex5l, Kcnk1, Kirrel2, Fjx1, Cdkn1a, Rpl7, Gpx3, Fkbp2, Sod3, Krt19, Crhr2, Tmbim4,
Slc44a3, Gcg, Sftpd, Plekhb1, Coxfa4, Ccdc30, Smarca1, Rbp4, Anxa11, Gc, Rps25, Gucy2c, Scg2, Irak3, Ssr2, Sec23b, Tubb5, Eef2k, Man1a, Gmds, Cdc42ep3, Pak3, Rpsa, Slc38a5, Pdrg1,
Clu, Ly6a, Cdo1, S100a16, Spp1, Sec61b, Gnptg, Mcfd2, Gpx2, Rpl4, H13, Rabac1, Ssr4, Pam, Camk2d, Tirap, Plod3, Serpina7, Cd81, Bola1, Etv1, Prxl2a, Sst, Ldha, Arhgdig

Down-regulated or lower (250):
2200002J24Rik, 6820431F20Rik, Aak1, Abat, Abca7, Abcb1b, Abitram, Ablim1, AC149090.1, Acss2, Actr3b, Adarb1, Adora2b, Ahcyl1, AI846148, Aldoc, Ank2, Ap1s2, Armc5, Atp2a2, Atp4a, B630019K06Rik, Brinp2, Ca10, Cacnb3,
Calcoco1, Carmil3, Cbs, Ccnb2, Cd79a, Cdca8, Cdh7, Cdhr18, Cenpf, Cerk, Chd2, Chic1, Chn1, Chp2, Cib3, Ckap2l, Clic5, Cln6, Cnst, Cntnap2, Cog1, Col4a1, Col6a6, Cox6a2, Cpeb1,
Cplx3, Cryl1, Csf2ra, Csgalnact1, Cttnbp2, Cyb5r3, Cyp4f39, Cyp51, Dbp, Dcaf12l1, Dcaf7, Ddx31, Dennd4c, Depp1, Desi1, Dhrs4, Dlgap1, Dnaaf9, Dusp26, Egr4, Elapor2, Elovl5, Epb41l3, Epb41l4a, Epm2aip1,
Erbin, Ero1b, Fam117a, Fam151a, Fbln7, Fbxl9, Fkbp1b, Fmn2, Foxj1, Rufy3, Gad1, Gadd45g, Garre1, Gas1, Gipr, Glp1r, Gng13, Gng7, Gpr158, Grk5, Gtse1, H2ac25, Haghl, Hmgcr, Hmgcs1,
Hmmr, Homer1, Hps3, Hs3st5, Hspa12a, Idi1, Insrr, Ip6k2, Ipmk, Irf2bpl, Itgad, Itgav, Itpkb, Kcnu1, Kdm2b, Khk, Kif12, Kif1a, Klhl32, Krt80, Lbh, Lbr, Ldlr, Lgi1, Lnx1,
Lrch4, Lss, Madd, Maob, Map3k9, Mcc, Mki67, Mknk2, Mlph, Mphosph9, Msln, Mslnl, Mthfd1, Mtss1, Muc4, Myo18a, Myo3a, Myo6, Myt1, Ndc80, Arc, Nol4, Npepps, Npnt, Nqo1,
Nr1d1, Nr1d2, Nusap1, Olfm4, Opa3, Osbpl5, Osbpl8, Pacc1, Pacs1, Papss2, Pcdha1, Pcdhga8, Pclo, Pcsk9, Pde4dip, Pde5a, Peg3, Pfkfb2, Phactr1, Pid1, Pik3ip1, Pitpnm3, Pkd1l1, Plch1, Plekha4,
Ppil6, Ppp1r1a, Prc1, Prkaa1, Prkab2, Prss53, Ptp4a1, Ptprr, Pmp22, Rab37, Rab6a, Relt, Rimkla, Rit2, Rnf145, Rnf157, Robo2, Rpp25, Rptor, Scd2, Scnn1b, Selenop, Sepsecs, Sesn3, Sh3bp1,
Shc2, Shroom3, Sirpa, Slc12a7, Slc16a10, Slc20a1, Slc22a23, Slc23a4, Slc24a2, Slc2a2, Slc30a8, Slc44a1, Slc4a7, Slc6a19, Slc7a2, Slc7a8, Slc9a7, Smim13, Sphk2, Sphkap, Stard4, Sumf1, Svip, Sytl4, Tbc1d22a,
Tbcd, Tef, Tmem215, Tmem229b, Tmod1, Tmsb15b2, Tnfaip8l3, Tnr, Togaram2, Trp53inp1, Trpm5, Tsga10, Ttc39b, Ubxn10, Ust, Vamp3, Vdr, Wdr27, Wdr7, Zcchc2, Zdhhc23, Zfp773, Zim1, Zkscan1, Zscan18
